Set: Citric Acid-3000 mg/kg in Water-Rat-Liver-3d
Species: Rattus norvegicus
Database: Enrichr library DrugMatrix
Set type: genes differentially expressed in rat or human cells and tissues after a compound
Resource: https://ntp.niehs.nih.gov/drugmatrix/

Up-regulated or higher (318):
Aadac, Acadl, Acly, Acox2, Acsm2, Acss2, Acta2, Adamts1, Adi1, Adtrp, Aif1, Akr1c14, Ankrd13c, Apcs, Apoa1, Apoe, Arf5, Arl6ip5, As3mt, Tat, Atf3, Atp1b1, Atp5f1c, Atp5f1d, Atp5mc3,
Atp5mf, Atp5pb, Atp5po, Atraid, Avpr1a, Babam2, Bag3, Bckdhb, Bhlhe40, Btf3, Btg2, C18h18orf32, C1galt1c1, C3, C4bpb, C5h1orf210, C9, Calm2, Cd14, Cdc42, Cdc50a, Cdh1, Cebpa, Ces1c, CES5,
Chchd3, Chka, Chmp5, Chordc1, Chpt1, Ciao2a, Cisd1, Clk4, Clpx, Cmc1, Cnot10, Commd6, Comt, Coq3, Cox14, Cox7b, Cpeb4, Cul3, Cyp1a2, Cyp2c22, Cyp2c6, Cyp7a1, Decr1, Depp1, Dnajc15,
Dph3, Dpys, Dram2, Dusp11, Dusp2, Ebpl, Echdc1, Eef1b2, Egr1, Ehhadh, Eif2s1, Eif2s2, F10, Fabp1, Fads2, Fam162a, Fasn, Fcna, Fetub, Fgf9, Fos, Fth1, G0s2, G6pc1, Gadd45a,
Gbe1, Gcgr, Gck, Gclm, Gk, Glod5, Glul, Gnpnat1, Grid2, Gsta2, Gsta3, Gstp1, Hadh, Hebp1, Herpud1, Hmga2, Hnrnpm, Hp, Hprt1, Hsbp1, Hspa13, Hspb8, Hspe1, Hypk, Id2,
Ier2, Ifrd1, Il1a, Insig2, Itih3, Jun, Junb, Kat2b, Kcna2, Kctd6, Kdelr2, Khk, Klf6, Kmo, Krcc1, Lactb2, Lage3, Ldhal1, Lrp1, Lrp11, Mal2, Mbl1, Mdh2, Me1, Memo1,
Mfsd2a, Mgat1, Mgmt, Mgst1, Mpc1, Mrpl15, Mrpl17, Mrpl30, Mrpl41, Mrpl53, Mrps14, Mrps35, Mrps5, Msmo1, Mtarc1, Mtch2, Mtx2, Mvd, Ndfip1, Ndufa5, Ndufb11, Ndufb5, Ndufb8, Nedd8, Nfe2l2,
Nme2, Nptn, Nudt7, Nupr1, Oaf, Orm1, Osbpl9, Otc, Pabir1, Pck1, Pdcd2, Pdia3, Pdk2, Pdk4, Pecr, Perp, Pfdn1, Pfdn5, Pgcka1, Phpt1, Pi4ka, Plaat3, Plcg1, Plk2, Plpp3,
Pmvk, Pnrc1, Pc, Pop5, Popdc2, Ppp1r3c, Prdx1, Prdx2, Prdx4, Psma2, Psma4, Psma5, Psma6, Psmb2, Psmb4, Psmd2, Pts, Pxmp2, Rab38, Rab5if, Rack1, Ran, Ranbp9, Rbis, RGD1309362,
RGD1564906, RGD1565157, Rgs2, Rnase4, Rnaset2, Rnf128, Rnls, Rpl10a, Rpl12, Rpl21, Rpl32, Rpl35a, Rpl39, Rps10, Rps11, Rps17, Rps19, Rps20, Rps3a, Rps5, Rps6, Rps7-ps20, Rps8, Rpsa, S100a16,
Sar1b, Sc5d, Scp2, Sdc2, Sdf2l1, Sec11a, Sec11c, Selenof, Selenoh, Selenow, Septin9, Serpina10, Sf3b3, Sigmar1, Skic8, Slc25a25, Slc40a1, Slco2b1, Smad5, Smim26, Smim7, Snrnp25, Srsf11, Ssr3, St3gal6,
Sub1, Sult1a1, SULT1C1, Sult1e1, Sult2a1, Tacr1, Tarbp2, Tbca, Tceal8, Tfrc, Tgoln2, Timm10, Timm23, Timm8a1, Tm4sf4, Tmem126a, Tmem14c, Tsc22d1, Tsc22d3, Tsku, Tspan12, Ttc13, Tuba1b, Txnip, Uba3,
Ube2b, Ube2l6, Ubl3, Ugdh, Ugp2, UGT1A6, Uqcc2, Uqcrh, Vdac3, Vmp1, Vps29, Vps51, Washc3, Zc3h15-ps3, Zfand6, Zfp36, Zfp36l1, Zfp36l2

Down-regulated or lower (282):
Abcb11, Abcc6, Abhd14b, Acaa1b, Acaa2, Acad8, Acadm, Acp2, Acsl4, Adh1c, Adprs, Ahcy, Aifm1, Ak3, Akr1a1, Akr1d1, Akr7a3, Alb, Amacr, Aox1, Apoa2, Apoc1, Arg1, Atp5mc2, Azgp1,
Baat, Bcas2, Bri3, Bsg, C13h1orf115, C1h19orf12, C1qbp, Ca3, Cavin3, Ccdc47, Ccl6, Ccs, Cd302, Cdip1, Cdo1, Ces1e, Cfi, Cideb, Cisd3, Cldn3, Clu, Cmpk1, Col18a1, Copa, Cope,
Cops4, Cops9, Copz1, Cox5a, Cp, Cpb2, Cpn1, Csad, Csde1, Ctdsp1, Cth, Ctsc, Cuta, Cxxc5, Cyb5a, Cyp2c11, Cyp2e1, Cyp2f4, Cyp3a18, Cyp3a23-3a1, Cyp4f6, Cyp51, Dcxr, Ddc, Dgat2,
Dhrs1, Dmgdh, Dnase1l3, Dpp4, Ebp, Echs1, Eef2, Ei24, Eif5, Enpp2, Ephx2, Esd, Etf1, Ethe1, Exosc4, F5, Fabp7, Fbp1, Fbxw5, Fcf1, Fgb, Fh, Fkbp1a, Fmo3, Ftcd,
Furin, Fyttd1, Gamt, Gc, Gjb1, Glyatl2, Gnb1, Gne, Gnmt, Golga7, Grhpr, Grpel1, Gstm1, Gstt3, Guk1, Haao, Hacl1, Hadhb, Hao2, Hibadh, Hmgcs1, Hrg, Hsd17b2, HSD3B, Hsd3b7,
Hspa5, Ibsp, Igfbp3, Inhbe, Ip6k1, Itih4, Itm2c, Ivd, Jagn1, Klf9, Lamp1, Lamp2, Lamtor2, Lamtor4, Lcat, Lhpp, Lman1, LOC120101643, Macrod1, Map2k5, Masp2, Mat1a, Mgat4b, Micos10, Mif,
Mogs, Mpnd, Mpst, Mrfap1, Mrpl9, Mrps12, Mrps25, Msrb1, Ndufa3, Ndufb10, Ndufs7, Nedd4, Nipsnap1, Nipsnap3a, Nit2, Nlgn2, Nme1, Nme3, Npc2, Nr1h3, Nrbp2, Nsdhl, Nudt16l1, Osgin1, P4hb,
Pacc1, Pah, Pbld1, Pccb, Pemt, Pex39, Pgam1, Pgap6, Pgrmc1, Pigr, Pitpnb, Plbd2, Plg, Pmpca, Pole4, Pon1, Prelid1, Proc, Prodh2, Prph, Psmb7, Psmc2, Psme2, Pttg1ip, Puf60,
Pxmp4, Rab29, Rarres2, Rbm8a, Rcl1, Reep6, Rexo2, Rida, Rmnd5a, Rpl10, Rpl23, Rpl6, Rps15, Sdcbp, Sdf4, Sdhb, Sds, Selenbp1, Selenop, Sephs2, Serp1, Serpina3c, Serpina3m, Serpina3n, Serpind1,
Serping1, Sft2d1, Shmt2, Slc10a1, Slc22a18, Slc27a2, Slc2a2, Slc38a3, Slc39a4, Slc66a2, Smim14, Smpd1, Snw1, Snx24, Snx3, Sod1, Sparc, Spcs3, Spp2, Srd5a1, Srsf5, Stac3, Stard10, Stat2, Stat3,
Stmp1, Sumo3, Swi5, Taldo1, Thap3, Timm13, Tmbim6, Tmed10, Tmed2, Tmed9, Tmem176a, Tmem205, Tmem223, Tmem53, Tpt1, Tram1, Trappc6a, Trim28, Tst, Ubl4a, Ubqln1, Ugt2b15, Upb1, Urah, Vegfa,
Vkorc1, Vps25, Vtn, Wbp1l, Wbp2, Wdr83os, Xylb
